Gene list: CPC006 LOVO 6H-zm 336372-102.71
Species: Homo sapiens
Database: Enrichr library LINCS L1000 Chem Pert
Set type: genes differentially expressed after treatment with a drug or compound
Resource: https://clue.io/

Up-regulated or higher (109):
CCL18, APAF1, CDHR1, ITGB4, KCNMA1, ANK1, RBCK1, TCF3, EIF4B, CDYL, JUN, AAK1, AURKA, PDE4DIP, KAT8, ETHE1, PRDX3, ADH5, CYLD, CDC14B, PYGL, PPIA, ADCK2, STX1A, CCDC25,
PAX8, CHCHD7, IKBKE, DAPK1, TCERG1, PHGDH, ITGB1BP1, ALPG, COQ8A, FAM120A, APEH, ICMT, HLA-DRA, APOC4, AP3S2, DNTTIP2, DIO3, BEX4, NPHP4, HFE, C2CD5, KAT2B, CCND2, AGPAT2, LIMK2,
ELF5, ZNF329, RAB27A, FIG4, ASH1L, APMAP, ASGR2, ID4, PSMB8, TSR3, AOX1, CRTAP, CD33, DCAF11, TEDC2, BLNK, CBLL1, MRM1, LIMCH1, BRCA2, PPARG, DICER1, MAGI1, CDC14A, IDH3A,
P2RY2, DRD1, P2RY14, FNDC3A, ASRGL1, FAM163A, CCZ1, SKP1, FBXO9, EEF1E1, CES2, ATP6V1C1, KAT6B, CRK, TGFBR2, ELOC, IGHM, ALDH4A1, ID3, CREB1, AGFG2, TOR1A, APOD, ENPP1, ALOX5AP,
CCT8L2, CRY2, CTNNA1, RRP8, CASP10, TMEM230, RETREG2, PRKAG2, CEBPD

Down-regulated or lower (66):
- ABCE1 (ATP binding cassette subfamily E member 1)
- ADAMTS7 (ADAM metallopeptidase with thrombospondin type 1 motif 7)
- AGAP2 (ArfGAP with GTPase domain, ankyrin repeat and PH domain 2)
- AKTIP (AKT interacting protein)
- AMDHD2 (amidohydrolase domain containing 2)
- AP1M2 (adaptor related protein complex 1 subunit mu 2)
- ASCL1 (achaete-scute family bHLH transcription factor 1)
- ATP5F1E (ATP synthase F1 subunit epsilon)
- ATP6V1D (ATPase H+ transporting V1 subunit D)
- BCLAF1 (BCL2 associated transcription factor 1)
- BRF2 (BRF2 general transcription factor IIIB subunit)
- BTN2A2 (butyrophilin subfamily 2 member A2)
- BZW1 (basic leucine zipper and W2 domains 1)
- CARMIL1 (capping protein regulator and myosin 1 linker 1)
- CCND3 (cyclin D3)
- CD86 (CD86 molecule)
- CLCNKB (chloride voltage-gated channel Kb)
- CMPK1 (cytidine/uridine monophosphate kinase 1)
- COG7 (component of oligomeric golgi complex 7)
- COPS7B (COP9 signalosome subunit 7B)
- CPNE3 (copine 3)
- CUL4B (cullin 4B)
- DAG1 (dystroglycan 1)
- DKC1 (dyskerin pseudouridine synthase 1)
- DOCK9 (dedicator of cytokinesis 9)
- DTNA (dystrobrevin alpha)
- ECHDC1 (ethylmalonyl-CoA decarboxylase 1)
- EDEM2 (ER degradation enhancing alpha-mannosidase like protein 2)
- EED (embryonic ectoderm development)
- EGFR (epidermal growth factor receptor)
- EIF4E2 (eukaryotic translation initiation factor 4E family member 2)
- FAM13A (family with sequence similarity 13 member A)
- FKBP4 (FKBP prolyl isomerase 4)
- FPGS (folylpolyglutamate synthase)
- FSD1 (fibronectin type III and SPRY domain containing 1)
- GFRA2 (GDNF family receptor alpha 2)
- GNA11 (G protein subunit alpha 11)
- GP2 (glycoprotein 2)
- GYG2 (glycogenin 2)
- HAVCR1 (hepatitis A virus cellular receptor 1)
- HEBP1 (heme binding protein 1)
- HNRNPH2 (heterogeneous nuclear ribonucleoprotein H2)
- HOXA10 (homeobox A10)
- HRH3 (histamine receptor H3)
- IFNA2 (interferon alpha 2)
- IGFBP1 (insulin like growth factor binding protein 1)
- KAT7 (lysine acetyltransferase 7)
- KHDRBS3 (KH RNA binding domain containing, signal transduction associated 3)
- KLK8 (kallikrein related peptidase 8)
- LDAH (lipid droplet associated hydrolase)
- LHCGR (luteinizing hormone/choriogonadotropin receptor)
- LHX1 (LIM homeobox 1)
- LINC00588 (long independently transcribed non-coding RNA 588)
- MPP3 (MAGUK p55 scaffold protein 3)
- MRPL19 (mitochondrial ribosomal protein L19)
- NOP14-AS1 (NOP14 antisense RNA 1)
- NR3C1 (nuclear receptor subfamily 3 group C member 1)
- OR7C1 (olfactory receptor family 7 subfamily C member 1)
- PAPPA2 (pappalysin 2)
- PMS2P5 (PMS1 homolog 2, mismatch repair system component pseudogene 5)
- PPP1R12B (protein phosphatase 1 regulatory subunit 12B)
- PRY (PTPN13 like Y-linked)
- PTGDR2 (prostaglandin D2 receptor 2)
- RAB11FIP2 (RAB11 family interacting protein 2)
- RRAGA (Ras related GTP binding A)
- ZNF83 (zinc finger protein 83)
